Organism: Homo sapiens
Source: Harmonizome dataset CMAP Signatures of Differentially Expressed Genes for Small Molecules
Set type: small molecule perturbation
Association: gene-small molecule associations by differential expression of gene following small molecule perturbation
Measurement: gene expression by microarray

Increased expression (98):
- ABCB1 (ATP binding cassette subfamily B member 1)
- ACSBG1 (acyl-CoA synthetase bubblegum family member 1)
- ADRB2 (adrenoceptor beta 2)
- AHNAK2 (AHNAK nucleoprotein 2)
- ALDOC (aldolase, fructose-bisphosphate C)
- ANGPTL4 (angiopoietin like 4)
- BAIAP3 (BAI1 associated protein 3)
- BTN3A1 (butyrophilin subfamily 3 member A1)
- C1QL1 (complement C1q like 1)
- CA5B (carbonic anhydrase 5B)
- CCNA1 (cyclin A1)
- CDH15 (cadherin 15)
- CDKN2D (cyclin dependent kinase inhibitor 2D)
- CEP112 (centrosomal protein 112)
- CFAP69 (cilia and flagella associated protein 69)
- CLGN (calmegin)
- CLIP2 (CAP-Gly domain containing linker protein 2)
- CORO1A (coronin 1A)
- CRISPLD2 (cysteine rich secretory protein LCCL domain containing 2)
- CRYM (crystallin mu)
- CXADR (CXADR cell adhesion molecule)
- CYLD (CYLD lysine 63 deubiquitinase)
- CYP46A1 (cytochrome P450 family 46 subfamily A member 1)
- CYRIA (CYFIP related Rac1 interactor A)
- DHRS2 (dehydrogenase/reductase 2)
- DNAI7 (dynein axonemal intermediate chain 7)
- DNAJC12 (DnaJ heat shock protein family (Hsp40) member C12)
- DPYSL4 (dihydropyrimidinase like 4)
- DYRK3 (dual specificity tyrosine phosphorylation regulated kinase 3)
- ELL2 (elongation factor for RNA polymerase II 2)
- EPOR (erythropoietin receptor)
- FAM13A (family with sequence similarity 13 member A)
- FKBP1B (FKBP prolyl isomerase 1B)
- FSCN1 (fascin actin-bundling protein 1)
- FYN (FYN proto-oncogene, Src family tyrosine kinase)
- GABBR1 (gamma-aminobutyric acid type B receptor subunit 1)
- GEM (GTP binding protein overexpressed in skeletal muscle)
- GLDC (glycine decarboxylase)
- GLRX (glutaredoxin)
- GNAI1 (G protein subunit alpha i1)
- GRK5 (G protein-coupled receptor kinase 5)
- HEY1 (hes related family bHLH transcription factor with YRPW motif 1)
- HOXA1 (homeobox A1)
- IFIT1 (interferon induced protein with tetratricopeptide repeats 1)
- IL21R (interleukin 21 receptor)
- KIF5C (kinesin family member 5C)
- MAOA (monoamine oxidase A)
- MAP1B (microtubule associated protein 1B)
- MAPRE2 (microtubule associated protein RP/EB family member 2)
- MMD (monocyte to macrophage differentiation associated)
- MUC3B (mucin 3B, cell surface associated)
- NAP1L3 (nucleosome assembly protein 1 like 3)
- NES (nestin)
- NPC1 (NPC intracellular cholesterol transporter 1)
- NR6A1 (nuclear receptor subfamily 6 group A member 1)
- NXN (nucleoredoxin)
- PADI3 (peptidyl arginine deiminase 3)
- PER1 (period circadian regulator 1)
- PIK3CD (phosphatidylinositol-4,5-bisphosphate 3-kinase catalytic subunit delta)
- PKNOX2 (PBX/knotted 1 homeobox 2)
- PLEKHF1 (pleckstrin homology and FYVE domain containing 1)
- PRPH (peripherin)
- RADX (RPA1 related single stranded DNA binding protein, X-linked)
- RAI2 (retinoic acid induced 2)
- RGCC (regulator of cell cycle)
- RGL1 (ral guanine nucleotide dissociation stimulator like 1)
- RGS2 (regulator of G protein signaling 2)
- RNASE4 (ribonuclease A family member 4)
- RPL3L (ribosomal protein L3 like)
- RPS6KA5 (ribosomal protein S6 kinase A5)
- RTN2 (reticulon 2)
- SAT1 (spermidine/spermine N1-acetyltransferase 1)
- SELENOP (selenoprotein P)
- SERPINB5 (serpin family B member 5)
- SERPINB9 (serpin family B member 9)
- SERPINI1 (serpin family I member 1)
- SH3GL3 (SH3 domain containing GRB2 like 3, endophilin A3)
- SHFL (shiftless antiviral inhibitor of ribosomal frameshifting)
- SIPA1 (signal-induced proliferation-associated 1)
- SIRT4 (sirtuin 4)
- SLC17A7 (solute carrier family 17 member 7)
- SLC1A1 (solute carrier family 1 member 1)
- SLC30A3 (solute carrier family 30 member 3)
- SORBS1 (sorbin and SH3 domain containing 1)
- ST3GAL5 (ST3 beta-galactoside alpha-2,3-sialyltransferase 5)
- STON1 (stonin 1)
- STXBP1 (syntaxin binding protein 1)
- SYNE3 (spectrin repeat containing nuclear envelope family member 3)
- SYT11 (synaptotagmin 11)
- TBXA2R (thromboxane A2 receptor)
- TENT5C (terminal nucleotidyltransferase 5C)
- THEMIS2 (thymocyte selection associated family member 2)
- TMSB15A (thymosin beta 15A)
- TTLL7 (tubulin tyrosine ligase like 7)
- TUFT1 (tuftelin 1)
- ZDHHC11 (zDHHC palmitoyltransferase 11)
- ZNF10 (zinc finger protein 10)
- ZNF204P (zinc finger protein 204, pseudogene)

Decreased expression (100):
ACKR3, ADNP, AP1S1, AP5S1, ASPSCR1, BANP, BATF, BRINP3, C11orf68, CALHM2, CASD1, CBFA2T3, CCND1, CCNO, CHKB, CISH, COA7, COIL, CTCF, CTDSP1, CXCL12, CYP20A1, DKK1, DNAJC7, EFNA1,
EGR3, EOGT, FJX1, FOXA1, GABPB1, GMEB1, GPR87, GTF2I, HIRIP3, INHBB, IRS1, IRX5, ITPKB, KAT2A, KCTD15, KEAP1, LMNB1, LRFN4, LSM14B, LUC7L2, LY6D, LY6G5C, MACROH2A2, MBNL3, MC1R,
MCM9, MEPCE, METTL8, MSL1, MYC, NRIP1, NSMAF, PDGFA, PHLDA3, POGK, PPAN, PPRC1, RASGRP1, RBM23, RIPPLY3, SCRN1, SEMA4C, SGCG, SIX1, SLC29A2, SLC6A14, SMAD7, SMPD2, SNHG20, SPIN1,
SREK1, STC2, TCEAL1, TLCD3A, TMEM268, TOE1, TRIB3, TRIM16, TRMT2A, TRPS1, TSKU, UBTF, UBXN8, VPS54, WDR43, XBP1, YJU2, ZBED1, ZBTB1, ZHX2, ZIC1, ZNF668, ZNF692, ZNF787, ZNHIT2

Gene set: trichostatin A-4153
